CPD001 MCF7 24H-carbetapentane citrate-10.0
Homo sapiens, Enrichr library LINCS L1000 Chem Pert

Set type: genes differentially expressed after treatment with a drug or compound
Resource: https://clue.io/

Up-regulated or higher (49):
- MPZL1 (myelin protein zero like 1)
- TDRD3 (tudor domain containing 3)
- NPHP4 (nephrocystin 4)
- BBS4 (Bardet-Biedl syndrome 4)
- ZNF440 (zinc finger protein 440)
- ATXN2L (ataxin 2 like)
- KDM4C (lysine demethylase 4C)
- KDR (kinase insert domain receptor)
- VGLL4 (vestigial like family member 4)
- IGFBP1 (insulin like growth factor binding protein 1)
- SIGLEC8 (sialic acid binding Ig like lectin 8)
- MLEC (malectin)
- ASAP2 (ArfGAP with SH3 domain, ankyrin repeat and PH domain 2)
- ABCA5 (ATP binding cassette subfamily A member 5)
- CD86 (CD86 molecule)
- EPB41L1 (erythrocyte membrane protein band 4.1 like 1)
- KNL1 (kinetochore scaffold 1)
- IL16 (interleukin 16)
- CRHR2 (corticotropin releasing hormone receptor 2)
- KCNMA1 (potassium calcium-activated channel subfamily M alpha 1)
- CPD (carboxypeptidase D)
- MPP3 (MAGUK p55 scaffold protein 3)
- PAPPA2 (pappalysin 2)
- UBR7 (ubiquitin protein ligase E3 component n-recognin 7)
- SCYL3 (SCY1 like pseudokinase 3)
- COL10A1 (collagen type X alpha 1 chain)
- ADRA1A (adrenoceptor alpha 1A)
- ZKSCAN5 (zinc finger with KRAB and SCAN domains 5)
- PHKA1 (phosphorylase kinase regulatory subunit alpha 1)
- ZFAND5 (zinc finger AN1-type containing 5)
- UMPS (uridine monophosphate synthetase)
- AHNAK (AHNAK nucleoprotein)
- CLN8 (CLN8 transmembrane ER and ERGIC protein)
- ADA (adenosine deaminase)
- IFNGR1 (interferon gamma receptor 1)
- WFDC8 (WAP four-disulfide core domain 8)
- ABCA6 (ATP binding cassette subfamily A member 6)
- NR0B2 (nuclear receptor subfamily 0 group B member 2)
- TJAP1 (tight junction associated protein 1)
- IGF2R (insulin like growth factor 2 receptor)
- TAPBPL (TAP binding protein like)
- DNAI2 (dynein axonemal intermediate chain 2)
- IQCH (IQ motif containing H)
- FBXO24 (F-box protein 24)
- SHTN1 (shootin 1)
- NR0B1 (nuclear receptor subfamily 0 group B member 1)
- AASS (aminoadipate-semialdehyde synthase)
- ACTL7A (actin like 7A)
- GAS2 (growth arrest specific 2)

Down-regulated or lower (99):
ACAT2, ACTG1, ADAMTSL3, ADGRB1, ANXA11, ARHGAP35, ASIC2, ATP2C1, ATP6V1C1, BACE2, BAHD1, BCLAF1, BTF3, CACNB1, CAMK2A, CAMK2B, CASP10, CBX8, CCDC25, CCT8, CD24, CDC27, CDK16, CEACAM1, CELP,
CERS4, CHD3, CREBBP, CREBZF, CRLF3, CROCC, CSGALNACT2, CTNNA1, CUL4B, CXCR3, DBP, DCPS, DDX19A, DEPDC5, DLEC1, DNAJA2, DNAJC2, DOCK6, DPY19L2P2, DRD1, DRG1, DUS2, DUSP3, EBP, EDNRB,
EMC9, EPOR, FAM163A, FBXL15, FFAR2, FLNA, FLT1, FMO2, FRZB, FUBP1, FXR1, GABBR2, GAR1, GATA3, GGCX, GJB3, GLUD1, GNAS, HADHA, IL1R1, INPP1, IPO13, KHDC4, KIR3DL1, KNOP1,
LSR, MAPKAPK5, NALF2, NUP93, OPLAH, PGAP4, PGRMC1, PIN1, PRB1, PROM1, PSME2, RAB27A, RAB31, RBM15B, RETREG2, RSRP1, RXYLT1, SKIC2, STMN1, TPD52L2, WASHC4, WIPF2, WIPI1, ZNF586
